# Methotrexate_LS 180

Organism: Homo sapiens
Source: Harmonizome dataset Tahoe Therapeutics Tahoe 100M Perturbation Atlas
Set type: drug perturbation
Association: gene-drug perturbation associations by differential expression of gene following drug perturbation
Measurement: gene expression by RNA-seq

Methotrexate perturbation in LS 180 cell line (Tahoe Therapeutics)

Increased expression (100):
FAT1, PCBP2, VEGFA, MUC6, EREG, GPRC5A, EEF2, HSP90AA1, MACF1, CTNNA1, CCNY, HSP90AB1, AGAP1, CD46, RPL3, FLNB, MYO5B, KRT8, PIGR, SLC2A1, CALR, PICALM, ANXA2, RPS18, KRT18,
PGK1, ANXA11, MCL1, MDM2, SCD, TPM3, ANKRD11, TXNIP, RNF145, FAM13A, MED13L, ENO1, KDM6A, DSPP, GBE1, DSCAM, P4HA1, APP, WAC, ASPH, POTEF, LPP, PKM, KAT6B, MYH9,
AFDN, PDLIM5, NCOR2, NDRG1, CTBP2, KDM4C, SRRM2, UBA6, RCOR1, PTEN, TPD52, CTNND1, HNRNPA1, SPTAN1, ADD3, PPP2R2A, TPT1, FHIP1A, LDHA, UBC, SETD5, ITPRID2, CTNNB1, PPP6R3, JARID2,
SNRNP200, GRIN2B, HSPA9, RBPJ, APBB2, SEMA3B, KMT2C, DHFR, NPM1, MGAT5, PSD3, PPP1R15A, CCNL1, GNPDA1, PITPNC1, GRB10, QSOX1, ATP13A3, ZFAND3, ARHGAP26, TM9SF2, YTHDC1, COPA, CEACAM5, TPM4

Decreased expression (100):
- GAPDH (glyceraldehyde-3-phosphate dehydrogenase)
- SLC12A2 (solute carrier family 12 member 2)
- HSPA5 (heat shock protein family A (Hsp70) member 5)
- TMSB10 (thymosin beta 10)
- H1-0 (H1.0 linker histone)
- SLC7A11 (solute carrier family 7 member 11)
- RPLP1 (ribosomal protein lateral stalk subunit P1)
- FTH1 (ferritin heavy chain 1)
- CD44 (CD44 molecule (IN blood group))
- LOC112694756 (uncharaterized LOC112694756)
- HSP90B1 (heat shock protein 90 beta family member 1)
- RPS6 (ribosomal protein S6)
- RPS19 (ribosomal protein S19)
- NALF1 (NALCN channel auxiliary factor 1)
- TGFBR2 (transforming growth factor beta receptor 2)
- EPCAM (epithelial cell adhesion molecule)
- ARL6IP1 (ARL6 interacting reticulophagy regulator 1)
- CADPS (calcium dependent secretion activator)
- RNF43 (ring finger protein 43)
- SNTB1 (syntrophin beta 1)
- RRBP1 (ribosome binding protein 1)
- RPL12 (ribosomal protein L12)
- RPL17-C18orf32 (RPL17-C18orf32 readthrough)
- MBD5 (methyl-CpG binding domain protein 5)
- AGR2 (anterior gradient 2, protein disulphide isomerase family member)
- PCDHB16 (protocadherin beta 16)
- ANK3 (ankyrin 3)
- PFN1 (profilin 1)
- FOXP1 (forkhead box P1)
- ROCK2 (Rho associated coiled-coil containing protein kinase 2)
- EIF4G3 (eukaryotic translation initiation factor 4 gamma 3)
- GPHN (gephyrin)
- ARF1 (ARF GTPase 1)
- TNS4 (tensin 4)
- PDE4D (phosphodiesterase 4D)
- LRRK1 (leucine rich repeat kinase 1)
- POF1B (POF1B actin binding protein)
- TAF1D (TATA-box binding protein associated factor, RNA polymerase I subunit D)
- RPL34 (ribosomal protein L34)
- RESF1 (retroelement silencing factor 1)
- TFRC (transferrin receptor)
- RPL18 (ribosomal protein L18)
- NPSR1 (neuropeptide S receptor 1)
- MON2 (MON2 regulator of endosome-to-Golgi trafficking)
- PTPRR (protein tyrosine phosphatase receptor type R)
- ZC3H12B (zinc finger CCCH-type containing 12B)
- RPL36 (ribosomal protein L36)
- KLF5 (KLF transcription factor 5)
- METTL15 (methyltransferase 15, mitochondrial 12S rRNA N4-cytidine)
- FOS (Fos proto-oncogene, AP-1 transcription factor subunit)
- DSG2 (desmoglein 2)
- HMGB2 (high mobility group box 2)
- FTL (ferritin light chain)
- RPL32 (ribosomal protein L32)
- FAF1 (Fas associated factor 1)
- ITFG1 (integrin alpha FG-GAP repeat containing 1)
- KLF6 (KLF transcription factor 6)
- SOS1 (SOS Ras/Rac guanine nucleotide exchange factor 1)
- PHKB (phosphorylase kinase regulatory subunit beta)
- HMGB1 (high mobility group box 1)
- RPL35 (ribosomal protein L35)
- CCSER1 (coiled-coil serine rich protein 1)
- NAALADL2 (N-acetylated alpha-linked acidic dipeptidase like 2)
- LGALS4 (galectin 4)
- RPL19 (ribosomal protein L19)
- EXPH5 (exophilin 5)
- PERP (p53 apoptosis effector related to PMP22)
- RPL8 (ribosomal protein L8)
- SLCO1B3 (solute carrier organic anion transporter family member 1B3)
- MT2A (metallothionein 2A)
- EMP1 (epithelial membrane protein 1)
- BPTF (bromodomain PHD finger transcription factor)
- IMMP2L (inner mitochondrial membrane peptidase subunit 2)
- NCEH1 (neutral cholesterol ester hydrolase 1)
- RPL28 (ribosomal protein L28)
- ETS2 (ETS proto-oncogene 2, transcription factor)
- CACNB2 (calcium voltage-gated channel auxiliary subunit beta 2)
- MTAP (methylthioadenosine phosphorylase)
- PCNX2 (pecanex 2)
- PTPRK (protein tyrosine phosphatase receptor type K)
- PDIA3 (protein disulfide isomerase family A member 3)
- PARD3B (par-3 family cell polarity regulator beta)
- RPL6 (ribosomal protein L6)
- TTC17 (tetratricopeptide repeat domain 17)
- SCAPER (S-phase cyclin A associated protein in the ER)
- VDAC1 (voltage dependent anion channel 1)
- ALCAM (activated leukocyte cell adhesion molecule)
- NFIA (nuclear factor I A)
- RAB1A (RAB1A, member RAS oncogene family)
- ANKRD28 (ankyrin repeat domain 28)
- ARID2 (AT-rich interaction domain 2)
- LCORL (ligand dependent nuclear receptor corepressor like)
- PABPC1 (poly(A) binding protein cytoplasmic 1)
- PRKDC (protein kinase, DNA-activated, catalytic subunit)
- MT1X (metallothionein 1X)
- PKP4 (plakophilin 4)
- CD55 (CD55 molecule (Cromer blood group))
- MYO9A (myosin IXA)
- SAMD12 (sterile alpha motif domain containing 12)
- TMEM263 (transmembrane protein 263)
